Gene list: Lonafarnib_HepG2/C3A
Species: Homo sapiens
Database: Harmonizome dataset Tahoe Therapeutics Tahoe 100M Perturbation Atlas
Description: Lonafarnib perturbation in HepG2/C3A cell line (Tahoe Therapeutics)
Set type: drug perturbation
Association: gene-drug perturbation associations by differential expression of gene following drug perturbation
Measurement: gene expression by RNA-seq

Increased expression (100):
SERPINA1, IGF2, IGFBP1, FN1, PLCB1, SERPINE1, C3, ITGA2, SVIL, DSPP, SAMD4A, ENO1, DCBLD2, MT2A, VEGFA, APOB, FAT1, SPATS2L, ERRFI1, BNIP3, MACF1, AHNAK, TIMP1, LRRTM4, FRMD5,
DHRS2, BCL2L1, GAPDH, SPTBN1, SLC2A3, AKAP12, HIVEP2, NKD1, GRB10, DST, ANKRD1, EEF2, EEF1A1, MYH9, ASAP2, SMAD3, FAM107B, LPP, PPARD, EIF4G2, FOXP1, TGFBR2, PDLIM5, CRIM1, ITGB5,
KIAA1217, KRT8, NDRG1, ATXN1, DOCK4, MAML2, IMMP2L, APLP2, CCN2, FLNB, KYNU, ITGB1, DNAH17, ACSL5, FLNA, SEPTIN9, ELL2, AFF1, RALGAPA2, CTSB, RAD51B, PAWR, LOC112694756, RTN4, ITGAV,
CAPZB, TNS1, ABTB2, RPS12, PLEC, SHB, DCBLD1, RERE, TBC1D8, EPAS1, SOX9, NFE2L1, FTH1, SRRM2, PTPRN2, HNRNPA2B1, LIMS1, ITPR2, PFKFB3, TGFBI, WWTR1, MRTFA, ACTN4, TCIM, PABPC1

Decreased expression (100):
- CP (ceruloplasmin)
- SCD (stearoyl-CoA desaturase)
- PLIN2 (perilipin 2)
- FNDC3B (fibronectin type III domain containing 3B)
- RPS24 (ribosomal protein S24)
- APOA2 (apolipoprotein A2)
- HSPA5 (heat shock protein family A (Hsp70) member 5)
- GPC3 (glypican 3)
- ACSL4 (acyl-CoA synthetase long chain family member 4)
- NPR2 (natriuretic peptide receptor 2)
- TMSB10 (thymosin beta 10)
- RBM39 (RNA binding motif protein 39)
- EML4 (EMAP like 4)
- GMDS (GDP-mannose 4,6-dehydratase)
- RPS6 (ribosomal protein S6)
- TPT1 (tumor protein, translationally-controlled 1)
- SESTD1 (SEC14 and spectrin domain containing 1)
- FTL (ferritin light chain)
- RPLP1 (ribosomal protein lateral stalk subunit P1)
- HMGA1 (high mobility group AT-hook 1)
- ACSL3 (acyl-CoA synthetase long chain family member 3)
- HSPD1 (heat shock protein family D (Hsp60) member 1)
- PNRC1 (proline rich nuclear receptor coactivator 1)
- VPS54 (VPS54 subunit of GARP complex)
- AHSG (alpha 2-HS glycoprotein)
- HSP90AA1 (heat shock protein 90 alpha family class A member 1)
- APOE (apolipoprotein E)
- LYZ (lysozyme)
- SLC38A1 (solute carrier family 38 member 1)
- WDR45B (WD repeat domain 45B)
- PERP (p53 apoptosis effector related to PMP22)
- TMEM123 (transmembrane protein 123)
- RPL31 (ribosomal protein L31)
- PLA2G2A (phospholipase A2 group IIA)
- ROBO1 (roundabout guidance receptor 1)
- GNAS (GNAS complex locus)
- ZMYND8 (zinc finger MYND-type containing 8)
- DLC1 (DLC1 Rho GTPase activating protein)
- RPL23 (ribosomal protein L23)
- TFPI (tissue factor pathway inhibitor)
- GLG1 (golgi glycoprotein 1)
- PPP2R5E (protein phosphatase 2 regulatory subunit B'epsilon)
- ZFAND3 (zinc finger AN1-type containing 3)
- EIF3A (eukaryotic translation initiation factor 3 subunit A)
- RPS23 (ribosomal protein S23)
- CAMTA1 (calmodulin binding transcription activator 1)
- HDLBP (high density lipoprotein binding protein)
- PTMA (prothymosin alpha)
- IER3 (immediate early response 3)
- AUH (AU RNA binding methylglutaconyl-CoA hydratase)
- RPS6KA3 (ribosomal protein S6 kinase A3)
- HNRNPU (heterogeneous nuclear ribonucleoprotein U)
- ZHX2 (zinc fingers and homeoboxes 2)
- SOD2 (superoxide dismutase 2)
- RPS19 (ribosomal protein S19)
- RPS16 (ribosomal protein S16)
- KDM3A (lysine demethylase 3A)
- TRA2A (transformer 2 alpha homolog)
- MTHFD1L (methylenetetrahydrofolate dehydrogenase (NADP+ dependent) 1 like)
- DNAJA1 (DnaJ heat shock protein family (Hsp40) member A1)
- MAP4K3 (mitogen-activated protein kinase kinase kinase kinase 3)
- RBM25 (RNA binding motif protein 25)
- BIRC6 (baculoviral IAP repeat containing 6)
- ARFGEF2 (ARF guanine nucleotide exchange factor 2)
- ANKRD10 (ankyrin repeat domain 10)
- RPL9 (ribosomal protein L9)
- SLC25A36 (solute carrier family 25 member 36)
- CNOT2 (CCR4-NOT transcription complex subunit 2)
- NGLY1 (N-glycanase 1)
- RPL12 (ribosomal protein L12)
- AMBP (alpha-1-microglobulin/bikunin precursor)
- TOMM20 (translocase of outer mitochondrial membrane 20)
- RPL34 (ribosomal protein L34)
- HMGA2 (high mobility group AT-hook 2)
- RPS21 (ribosomal protein S21)
- SRPK1 (SRSF protein kinase 1)
- DDIT4 (DNA damage inducible transcript 4)
- RPS14 (ribosomal protein S14)
- RPL4 (ribosomal protein L4)
- CDH2 (cadherin 2)
- MDM2 (MDM2 proto-oncogene)
- MKLN1 (muskelin 1)
- ZFC3H1 (zinc finger C3H1-type containing)
- WSB1 (WD repeat and SOCS box containing 1)
- DOK6 (docking protein 6)
- MYO6 (myosin VI)
- STK17A (serine/threonine kinase 17a)
- GBE1 (1,4-alpha-glucan branching enzyme 1)
- INSIG2 (insulin induced gene 2)
- CAMK2N1 (calcium/calmodulin dependent protein kinase II inhibitor 1)
- GCC2 (GRIP and coiled-coil domain containing 2)
- LDHA (lactate dehydrogenase A)
- PTPRM (protein tyrosine phosphatase receptor type M)
- APOH (apolipoprotein H)
- TRIM26 (tripartite motif containing 26)
- AKR1C1 (aldo-keto reductase family 1 member C1)
- MATR3 (matrin 3)
- TAX1BP1 (Tax1 binding protein 1)
- RPL32 (ribosomal protein L32)
- ARL5A (ARF like GTPase 5A)
